Set: Darinaparsin_KATO III
Species: Homo sapiens
Database: Harmonizome dataset Tahoe Therapeutics Tahoe 100M Perturbation Atlas
Description: Darinaparsin perturbation in KATO III cell line (Tahoe Therapeutics)
Set type: drug perturbation
Association: gene-drug perturbation associations by differential expression of gene following drug perturbation
Measurement: gene expression by RNA-seq

Increased expression (100):
- HSPA5 (heat shock protein family A (Hsp70) member 5)
- FGFR2 (fibroblast growth factor receptor 2)
- HSP90B1 (heat shock protein 90 beta family member 1)
- TPT1 (tumor protein, translationally-controlled 1)
- MYH9 (myosin heavy chain 9)
- PTMA (prothymosin alpha)
- PGK1 (phosphoglycerate kinase 1)
- PPP1R15A (protein phosphatase 1 regulatory subunit 15A)
- BACE2 (beta-secretase 2)
- ATP1B1 (ATPase Na+/K+ transporting subunit beta 1)
- EIF1 (eukaryotic translation initiation factor 1)
- KDM3A (lysine demethylase 3A)
- B2M (beta-2-microglobulin)
- EHBP1 (EH domain binding protein 1)
- RPS8 (ribosomal protein S8)
- KRT18 (keratin 18)
- IFI6 (interferon alpha inducible protein 6)
- ENO1 (enolase 1)
- PDIA3 (protein disulfide isomerase family A member 3)
- FTL (ferritin light chain)
- TMSB4X (thymosin beta 4 X-linked)
- HYOU1 (hypoxia up-regulated 1)
- CALR (calreticulin)
- CEACAM5 (CEA cell adhesion molecule 5)
- GFPT1 (glutamine--fructose-6-phosphate transaminase 1)
- SLC38A1 (solute carrier family 38 member 1)
- ERO1A (endoplasmic reticulum oxidoreductase 1 alpha)
- HLA-E (major histocompatibility complex, class I, E)
- RPS25 (ribosomal protein S25)
- RPL26 (ribosomal protein L26)
- RPL37A (ribosomal protein L37a)
- PDIA4 (protein disulfide isomerase family A member 4)
- CANX (calnexin)
- LCN2 (lipocalin 2)
- P4HA1 (prolyl 4-hydroxylase subunit alpha 1)
- ANXA1 (annexin A1)
- MBNL2 (muscleblind like splicing regulator 2)
- EGLN3 (egl-9 family hypoxia inducible factor 3)
- ERRFI1 (ERBB receptor feedback inhibitor 1)
- RPS27A (ribosomal protein S27a)
- AGR2 (anterior gradient 2, protein disulphide isomerase family member)
- DDIT4 (DNA damage inducible transcript 4)
- HKDC1 (hexokinase domain containing 1)
- FRMD5 (FERM domain containing 5)
- NPM1 (nucleophosmin 1)
- PDIA6 (protein disulfide isomerase family A member 6)
- RSL1D1 (ribosomal L1 domain containing 1)
- HLA-A (major histocompatibility complex, class I, A)
- PARP14 (poly(ADP-ribose) polymerase family member 14)
- SRRM2 (serine/arginine repetitive matrix 2)
- EIF4A2 (eukaryotic translation initiation factor 4A2)
- RPL19 (ribosomal protein L19)
- BTBD9 (BTB domain containing 9)
- DOCK5 (dedicator of cytokinesis 5)
- RPS12 (ribosomal protein S12)
- RPS3 (ribosomal protein S3)
- SRPRA (SRP receptor subunit alpha)
- FAM13A (family with sequence similarity 13 member A)
- TTC3 (tetratricopeptide repeat domain 3)
- TPI1 (triosephosphate isomerase 1)
- IFI27 (interferon alpha inducible protein 27)
- XPOT (exportin for tRNA)
- SOX4 (SRY-box transcription factor 4)
- RPL7A (ribosomal protein L7a)
- NFE2L1 (NFE2 like bZIP transcription factor 1)
- PTGES3 (prostaglandin E synthase 3)
- CEACAM6 (CEA cell adhesion molecule 6)
- ESYT2 (extended synaptotagmin 2)
- NUPR1 (nuclear protein 1, transcriptional regulator)
- YWHAE (tyrosine 3-monooxygenase/tryptophan 5-monooxygenase activation protein epsilon)
- LOC102724023 (glutamine amidotransferase class 1 domain containing 3B)
- RPL35A (ribosomal protein L35a)
- TNIK (TRAF2 and NCK interacting kinase)
- ATF5 (activating transcription factor 5)
- HSP90AB1 (heat shock protein 90 alpha family class B member 1)
- MINDY2 (MINDY lysine 48 deubiquitinase 2)
- ZFHX3 (zinc finger homeobox 3)
- TMSB10 (thymosin beta 10)
- IFITM3 (interferon induced transmembrane protein 3)
- RPL13A (ribosomal protein L13a)
- RPS17 (ribosomal protein S17)
- CDK13 (cyclin dependent kinase 13)
- CXCL5 (C-X-C motif chemokine ligand 5)
- RPL38 (ribosomal protein L38)
- GNPDA1 (glucosamine-6-phosphate deaminase 1)
- TAF15 (TATA-box binding protein associated factor 15)
- RPL34 (ribosomal protein L34)
- EPCAM (epithelial cell adhesion molecule)
- CCNY (cyclin Y)
- EIF2S2 (eukaryotic translation initiation factor 2 subunit beta)
- IGF2BP2 (insulin like growth factor 2 mRNA binding protein 2)
- KLHL29 (kelch like family member 29)
- MYL6 (myosin light chain 6)
- TM4SF1 (transmembrane 4 L six family member 1)
- ITPRID2 (ITPR interacting domain containing 2)
- HNRNPU (heterogeneous nuclear ribonucleoprotein U)
- RPS11 (ribosomal protein S11)
- RPS16 (ribosomal protein S16)
- MANF (mesencephalic astrocyte derived neurotrophic factor)
- SERINC1 (serine incorporator 1)

Decreased expression (100):
- POTEF (POTE ankyrin domain family member F)
- HSP90AA1 (heat shock protein 90 alpha family class A member 1)
- GPRC5A (G protein-coupled receptor class C group 5 member A)
- FTH1 (ferritin heavy chain 1)
- GAPDH (glyceraldehyde-3-phosphate dehydrogenase)
- ANXA2 (annexin A2)
- TOP2A (DNA topoisomerase II alpha)
- ITGB4 (integrin subunit beta 4)
- SMC4 (structural maintenance of chromosomes 4)
- MKI67 (marker of proliferation Ki-67)
- ACTN4 (actinin alpha 4)
- HSD17B12 (hydroxysteroid 17-beta dehydrogenase 12)
- RBM39 (RNA binding motif protein 39)
- MUC17 (mucin 17, cell surface associated)
- HMGA1 (high mobility group AT-hook 1)
- ECT2 (epithelial cell transforming 2)
- CLDN4 (claudin 4)
- BCL2L1 (BCL2 like 1)
- TXNRD1 (thioredoxin reductase 1)
- NPSR1 (neuropeptide S receptor 1)
- PRSS3 (serine protease 3)
- JUP (junction plakoglobin)
- CENPF (centromere protein F)
- CD55 (CD55 molecule (Cromer blood group))
- GMDS (GDP-mannose 4,6-dehydratase)
- CEMIP (cell migration inducing hyaluronidase 1)
- VMP1 (vacuole membrane protein 1)
- PCBP2 (poly(rC) binding protein 2)
- ANXA11 (annexin A11)
- CCNL1 (cyclin L1)
- BIRC6 (baculoviral IAP repeat containing 6)
- SEPTIN9 (septin 9)
- SPINT2 (serine peptidase inhibitor, Kunitz type 2)
- CNOT1 (CCR4-NOT transcription complex subunit 1)
- FLNB (filamin B)
- WWC1 (WW and C2 domain containing 1)
- AVL9 (AVL9 cell migration associated)
- MYOF (myoferlin)
- HMGCS1 (3-hydroxy-3-methylglutaryl-CoA synthase 1)
- DLG1 (discs large MAGUK scaffold protein 1)
- PCSK5 (proprotein convertase subtilisin/kexin type 5)
- TNRC18 (trinucleotide repeat containing 18)
- LYZ (lysozyme)
- DIAPH3 (diaphanous related formin 3)
- MUC1 (mucin 1, cell surface associated)
- ANLN (anillin, actin binding protein)
- FNDC3B (fibronectin type III domain containing 3B)
- C6orf132 (chromosome 6 open reading frame 132)
- VEGFA (vascular endothelial growth factor A)
- CBX3 (chromobox 3)
- EZR (ezrin)
- SNX9 (sorting nexin 9)
- NHERF1 (NHERF family PDZ scaffold protein 1)
- SLC7A11 (solute carrier family 7 member 11)
- LAMA5 (laminin subunit alpha 5)
- PTEN (phosphatase and tensin homolog)
- FASN (fatty acid synthase)
- PUM2 (pumilio RNA binding family member 2)
- GSK3B (glycogen synthase kinase 3 beta)
- SH3RF1 (SH3 domain containing ring finger 1)
- COBL (cordon-bleu WH2 repeat protein)
- TPX2 (TPX2 microtubule nucleation factor)
- KRT19 (keratin 19)
- TBL1XR1 (TBL1X/Y related 1)
- ANKRD10 (ankyrin repeat domain 10)
- PPDPF (pancreatic progenitor cell differentiation and proliferation factor)
- ST14 (ST14 transmembrane serine protease matriptase)
- FGD4 (FYVE, RhoGEF and PH domain containing 4)
- AP1G1 (adaptor related protein complex 1 subunit gamma 1)
- ARHGAP42 (Rho GTPase activating protein 42)
- TRAK1 (trafficking kinesin protein 1)
- LOC112694756 (uncharaterized LOC112694756)
- TRIM31 (tripartite motif containing 31)
- GPX2 (glutathione peroxidase 2)
- PIAS1 (protein inhibitor of activated STAT 1)
- TRA2B (transformer 2 beta homolog)
- CLDN7 (claudin 7)
- CAPN8 (calpain 8)
- PFN1 (profilin 1)
- LCOR (ligand dependent nuclear receptor corepressor)
- PICALM (phosphatidylinositol binding clathrin assembly protein)
- CHKA (choline kinase alpha)
- ETNK1 (ethanolamine kinase 1)
- SLC20A2 (solute carrier family 20 member 2)
- CEMIP2 (cell migration inducing hyaluronidase 2)
- ARF4 (ARF GTPase 4)
- PHIP (PHIP subunit of CUL4-Ring ligase complex)
- APLP2 (amyloid beta precursor like protein 2)
- LRCH1 (leucine rich repeats and calponin homology domain containing 1)
- CDC42BPA (CDC42 binding protein kinase alpha)
- PTPRK (protein tyrosine phosphatase receptor type K)
- KDM4C (lysine demethylase 4C)
- ZNF207 (zinc finger protein 207)
- TSC22D2 (TSC22 domain family member 2)
- ATXN1 (ataxin 1)
- MYO1D (myosin ID)
- CLTC (clathrin heavy chain)
- P4HB (prolyl 4-hydroxylase subunit beta)
- ATP11A (ATPase phospholipid transporting 11A)
- ACSL3 (acyl-CoA synthetase long chain family member 3)
